Organism: Homo sapiens
Source: Enrichr library LINCS L1000 Chem Pert
Set type: genes differentially expressed after treatment with a drug or compound
Resource: https://clue.io/

Up-regulated or higher (56):
ABHD4, ADI1, ADRA1A, ARG2, ATP2C1, BCAP29, BCKDHB, BEX4, C5, CASP1, CCL25, CCP110, CD80, COPS8, CRTAP, CUL5, CYP1A2, CYP2J2, DMWD, DNM1, DTNA, DUSP7, ELAC2, EML3, EPOR,
ERG, FBN1, FSCN1, GOSR2, GRIN1, HAVCR1, ICAM3, KCNK15, KRT4, MAP2K3, PAX8, PPP1R14B, PRLH, PTMA, RETSAT, RFPL2, RPS6, SLC14A2, SLC27A3, SLC38A7, SPATA6, SRC, ST3GAL5, TBC1D1, TBC1D31,
UGCG, VEGFA, XK, ZSCAN5A, ZSWIM1, ZWILCH

Down-regulated or lower (110):
- P2RY2 (purinergic receptor P2Y2)
- CCL5 (C-C motif chemokine ligand 5)
- GTF3C2 (general transcription factor IIIC subunit 2)
- BCLAF1 (BCL2 associated transcription factor 1)
- MAPKAPK5 (MAPK activated protein kinase 5)
- DPP4 (dipeptidyl peptidase 4)
- ZRSR2 (zinc finger CCCH-type, RNA binding motif and serine/arginine rich 2)
- ZNF79 (zinc finger protein 79)
- BHLHE40 (basic helix-loop-helix family member e40)
- GLP2R (glucagon like peptide 2 receptor)
- KIFBP (kinesin family binding protein)
- DEPDC5 (DEP domain containing 5, GATOR1 subcomplex subunit)
- DNAI2 (dynein axonemal intermediate chain 2)
- NRF1 (nuclear respiratory factor 1)
- ZNHIT2 (zinc finger HIT-type containing 2)
- DDX27 (DEAD-box helicase 27)
- ZNF813 (zinc finger protein 813)
- PIK3R3 (phosphoinositide-3-kinase regulatory subunit 3)
- DRD1 (dopamine receptor D1)
- ATP2A3 (ATPase sarcoplasmic/endoplasmic reticulum Ca2+ transporting 3)
- EHMT1 (euchromatic histone lysine methyltransferase 1)
- CA4 (carbonic anhydrase 4)
- CDKN1C (cyclin dependent kinase inhibitor 1C)
- CDC14A (cell division cycle 14A)
- CHMP6 (charged multivesicular body protein 6)
- P2RY14 (purinergic receptor P2Y14)
- GNL3L (G protein nucleolar 3 like)
- ZNF93 (zinc finger protein 93)
- HCG4 (HLA complex group 4)
- ATG3 (autophagy related 3)
- DYRK2 (dual specificity tyrosine phosphorylation regulated kinase 2)
- CIB2 (calcium and integrin binding family member 2)
- CHRNG (cholinergic receptor nicotinic gamma subunit)
- HLA-DQB1 (major histocompatibility complex, class II, DQ beta 1)
- ARHGEF16 (Rho guanine nucleotide exchange factor 16)
- ASGR2 (asialoglycoprotein receptor 2)
- MAGEB2 (MAGE family member B2)
- FKBP2 (FKBP prolyl isomerase 2)
- FGA (fibrinogen alpha chain)
- ZPBP (zona pellucida binding protein)
- CTSS (cathepsin S)
- ARHGAP25 (Rho GTPase activating protein 25)
- CCND1 (cyclin D1)
- ZNF787 (zinc finger protein 787)
- APOOL (apolipoprotein O like)
- APOE (apolipoprotein E)
- BABAM2 (BRISC and BRCA1 A complex member 2)
- GSTM1 (glutathione S-transferase mu 1)
- NPRL3 (NPR3 like, GATOR1 complex subunit)
- CCL18 (C-C motif chemokine ligand 18)
- XBP1 (X-box binding protein 1)
- RAE1 (ribonucleic acid export 1)
- POP4 (POP4 ribonuclease P/MRP subunit)
- NAXD (NAD(P)HX dehydratase)
- ZSCAN16 (zinc finger and SCAN domain containing 16)
- AP3S2 (adaptor related protein complex 3 subunit sigma 2)
- ASMT (acetylserotonin O-methyltransferase)
- SLC5A6 (solute carrier family 5 member 6)
- ZZEF1 (zinc finger ZZ-type and EF-hand domain containing 1)
- AKT3 (AKT serine/threonine kinase 3)
- ITFG2 (integrin alpha FG-GAP repeat containing 2)
- CHRNA4 (cholinergic receptor nicotinic alpha 4 subunit)
- CYP2A6 (cytochrome P450 family 2 subfamily A member 6)
- CACNB1 (calcium voltage-gated channel auxiliary subunit beta 1)
- CDK13 (cyclin dependent kinase 13)
- FAM149B1 (family with sequence similarity 149 member B1)
- ZNHIT3 (zinc finger HIT-type containing 3)
- CCL17 (C-C motif chemokine ligand 17)
- BORA (BORA aurora kinase A activator)
- CRB1 (crumbs cell polarity complex component 1)
- LINC01565 (long independently transcribed non-coding RNA 1565)
- RBCK1 (RANBP2-type and C3HC4-type zinc finger containing 1)
- BAD (BCL2 associated agonist of cell death)
- CTSZ (cathepsin Z)
- ATP9A (ATPase phospholipid transporting 9A)
- ARID3B (AT-rich interaction domain 3B)
- FMO2 (flavin containing dimethylaniline monoxygenase 2)
- CDH6 (cadherin 6)
- CHD7 (chromodomain helicase DNA binding protein 7)
- GFAP (glial fibrillary acidic protein)
- ZNF839 (zinc finger protein 839)
- CEP85 (centrosomal protein 85)
- ZNF783 (zinc finger protein 783)
- CEP97 (centrosomal protein 97)
- TBL1Y (transducin beta like 1 Y-linked)
- CD7 (CD7 molecule)
- ZSCAN12 (zinc finger and SCAN domain containing 12)
- ACOX1 (acyl-CoA oxidase 1)
- BRD4 (bromodomain containing 4)
- HLA-DMA (major histocompatibility complex, class II, DM alpha)
- CD58 (CD58 molecule)
- CPS1-IT1 (CPS1 intronic transcript 1)
- ALPL (alkaline phosphatase, biomineralization associated)
- AVEN (apoptosis and caspase activation inhibitor)
- ARID1A (AT-rich interaction domain 1A)
- CEP68 (centrosomal protein 68)
- PRKAR1B (protein kinase cAMP-dependent type I regulatory subunit beta)
- ZYX (zyxin)
- HDAC6 (histone deacetylase 6)
- CCDC25 (coiled-coil domain containing 25)
- ZNHIT1 (zinc finger HIT-type containing 1)
- ESRRA (estrogen related receptor alpha)
- RBM6 (RNA binding motif protein 6)
- EIF2B3 (eukaryotic translation initiation factor 2B subunit gamma)
- ZNHIT6 (zinc finger HIT-type containing 6)
- AKT1 (AKT serine/threonine kinase 1)
- PIGB (phosphatidylinositol glycan anchor biosynthesis class B)
- IDH3A (isocitrate dehydrogenase (NAD(+)) 3 catalytic subunit alpha)
- AIMP2 (aminoacyl tRNA synthetase complex interacting multifunctional protein 2)
- DYNC2LI1 (dynein cytoplasmic 2 light intermediate chain 1)

Set: CPC017 SKB 24H-tyrphostin ag 1478-10.0
